Experiment: GFI1B OE MOUSE GSE33709 CREEDSID GENE 452 DOWN
Species: Mus musculus (genes given as human orthologs)
Database: ChEA3 benchmark signatures
Content: genes that go down after a single transcription factor is knocked out, knocked down or overexpressed (GEO study)

Genes (250):
DOCK10, HDAC9, STAP1, CRISP1, KANSL1L, BNIP3, CRLF3, PRPSAP2, HIPK2, EMP1, ABCA1, IGKC, EVI2A, LAPTM5, RAG2, TRIM32, ACAD8, CISD1, PPM1K, MAOA, IPMK, STAT4, MIR221, CD2AP, KYNU,
MPEG1, CASP8, NFKBIZ, SCN8A, ASPH, GSAP, BTLA, UBE2J1, ARHGEF33, CD82, SLAMF6, MPZL2, TRPC4, LPAR6, IGHG3, GNPTAB, PECAM1, IL7R, PIGT, P2RY13, PLSCR4, LY96, GLCCI1, CYSLTR1, P4HA1,
PIPOX, EN2, FCRL1, PHLDA1, ENPEP, COBLL1, BFSP2, POU2F1, TMEM106A, REL, RGS16, TBK1, RCSD1, GIMAP7, MCOLN2, IRF4, TXNDC16, BMPR2, CD36, USF1, MPND, EIF4E3, HERC3, PVR, SLF1,
SULT1D1P, PLEKHG3, B3GNT4, PLOD2, CRISP3, DENND5B, ATP2C1, HAMP, PLSCR1, BMPR1A, NFIL3, SCP2, ANTXR2, FETUB, ERC1, ADGRL2, EGR1, ARSB, SGK1, DUSP22, CPM, BANK1, LY9, GNG2, TGIF1,
NBEAL1, SEPTIN10, NABP1, TMEM255A, VAMP4, CORO7, SELL, IGHM, RUFY1, CAMK1D, MRC1, GRAMD2B, JUN, SLC2A3, SETDB2, GPAM, VIM, GBP5, STAM, CCDC90B, DDX19B, TRPA1, COMMD8, CRHBP, PGAM1,
GIMAP4, NDUFS5, AFF1, UGT1A10, PLCH1, MTAP, MGAT4A, TNFAIP1, RAG1, ACSM3, TEP1, SLC9A7, TFRC, UMOD, RGS8, LRRC4C, KYAT3, NQO2, PGAP2, ZNF106, E2F5, RCBTB1, ARID5B, RASSF3, GPCPD1,
SLAMF9, RAB43, PRKAA2, TIGD2, PTGER4, RBMS1, SMPD2, FGD6, SLC49A4, ANG, GVINP1, TNKS2, CASP1, ACBD5, GALNS, ACSL1, SCCPDH, SNX29, TTC39B, CSF1, TMEM243, PLAU, RDH12, KLHDC2, DUSP4,
SAP30, IL10RB, RRAGD, KLHDC1, NEK6, ARAP2, RAB19, CDON, GNB4, SLC39A6, FGL2, LMO4, PDILT, UGDH, LAMC1, ARPC5L, CTLA4, TPM4, RGS2, MACC1, SLC37A3, PRNP, P2RY10, ATP10A, RGS18,
GBP4, BLK, EVL, NGLY1, IL33, TRPS1, JCHAIN, RDH10, APH1B, ETV5, INPP5F, P2RX3, CREM, GPR174, MYBL1, IL18RAP, ARRDC3, LPXN, BAZ2B, SSH2, TESPA1, CTSS, KLF6, RALA, PARP1,
MAP3K5, SMIM14, CARD6, SESN3, TAF4B, BHLHE41, MILR1, PLXNA3, ARHGAP25, ST8SIA4, PRKD3, TNFRSF19, CD53, ENDOU, BACH2, POLE2, AGPAT3, CAV2, PYHIN1, ZSCAN21, TMOD3, RUFY3, FGGY, MBTPS2, GCLC
